Set: BE-07-BZ97_1uM
Species: Homo sapiens
Database: Harmonizome dataset NIBR DRUG-seq U2OS MoA Box Gene Expression Profiles
Description: Dose=1uM, 2-Amino-N-((2R)-3-(benzyloxy)-1-(2-methyl-1-oxo-4-phenyl-2,7-diazaspiro[4.5]decan-7-yl)-1-oxopropan-2-yl)-2-methylpropanamide targeting GHSR (Novartis, 71060176)
Link: https://pubchem.ncbi.nlm.nih.gov/compound/71060176
Set type: drug perturbation
Association: gene-drug perturbation associations by differential expression of gene following drug perturbation
Measurement: gene expression by RNA-seq

Increased expression (3):
ZBED6 RPS13 RPS29

Decreased expression (1):
- MARK4 (microtubule affinity regulating kinase 4)
